# Delamanid_A-172

Organism: Homo sapiens
Source: Harmonizome dataset Tahoe Therapeutics Tahoe 100M Perturbation Atlas
Set type: drug perturbation
Association: gene-drug perturbation associations by differential expression of gene following drug perturbation
Measurement: gene expression by RNA-seq

Delamanid perturbation in A-172 cell line (Tahoe Therapeutics)

Increased expression (100):
- FTH1 (ferritin heavy chain 1)
- FBN1 (fibrillin 1)
- LOXL2 (lysyl oxidase like 2)
- SPTBN1 (spectrin beta, non-erythrocytic 1)
- DCBLD2 (discoidin, CUB and LCCL domain containing 2)
- APP (amyloid beta precursor protein)
- C1D (C1D nuclear receptor corepressor)
- FNDC3B (fibronectin type III domain containing 3B)
- MT2A (metallothionein 2A)
- KCNMA1 (potassium calcium-activated channel subfamily M alpha 1)
- THBS2 (thrombospondin 2)
- NFE2L1 (NFE2 like bZIP transcription factor 1)
- TMSB4X (thymosin beta 4 X-linked)
- CALR (calreticulin)
- COL3A1 (collagen type III alpha 1 chain)
- FLNA (filamin A)
- CTSB (cathepsin B)
- PODXL (podocalyxin like)
- DPYSL3 (dihydropyrimidinase like 3)
- EEF2 (eukaryotic translation elongation factor 2)
- TNIP1 (TNFAIP3 interacting protein 1)
- NAV2 (neuron navigator 2)
- AUTS2 (activator of transcription and developmental regulator AUTS2)
- SOD2 (superoxide dismutase 2)
- LOX (lysyl oxidase)
- PSD3 (pleckstrin and Sec7 domain containing 3)
- FLNB (filamin B)
- MYH9 (myosin heavy chain 9)
- HLA-B (major histocompatibility complex, class I, B)
- NHS (NHS actin remodeling regulator)
- BHLHE40 (basic helix-loop-helix family member e40)
- SEPTIN9 (septin 9)
- UBC (ubiquitin C)
- COL1A2 (collagen type I alpha 2 chain)
- SDC4 (syndecan 4)
- SLC22A23 (solute carrier family 22 member 23)
- NAV1 (neuron navigator 1)
- SFTPA2 (surfactant protein A2)
- SRRM2 (serine/arginine repetitive matrix 2)
- ADM (adrenomedullin)
- TMOD1 (tropomodulin 1)
- POLR2A (RNA polymerase II subunit A)
- GPC6 (glypican 6)
- ANXA2 (annexin A2)
- SBF2 (SET binding factor 2)
- STC1 (stanniocalcin 1)
- EIF4H (eukaryotic translation initiation factor 4H)
- COL6A2 (collagen type VI alpha 2 chain)
- CD44 (CD44 molecule (IN blood group))
- YWHAQ (tyrosine 3-monooxygenase/tryptophan 5-monooxygenase activation protein theta)
- ANKRD36 (ankyrin repeat domain 36)
- OGA (O-GlcNAcase)
- HUWE1 (HECT, UBA and WWE domain containing E3 ubiquitin protein ligase 1)
- PRELID2 (PRELI domain containing 2)
- OPTN (optineurin)
- SLC6A6 (solute carrier family 6 member 6)
- MYOF (myoferlin)
- ARL15 (ARF like GTPase 15)
- YWHAZ (tyrosine 3-monooxygenase/tryptophan 5-monooxygenase activation protein zeta)
- PPFIA4 (PPFI scaffold protein A4)
- HLA-C (major histocompatibility complex, class I, C)
- CLU (clusterin)
- WTAP (WT1 associated protein)
- WDFY1 (WD repeat and FYVE domain containing 1)
- WWTR1 (WW domain containing transcription regulator 1)
- DENND5A (DENN domain containing 5A)
- HIVEP2 (HIVEP zinc finger 2)
- CDK18 (cyclin dependent kinase 18)
- KIAA1217 (KIAA1217)
- ATP13A3 (ATPase 13A3)
- SERPINE1 (serpin family E member 1)
- ARRDC3 (arrestin domain containing 3)
- TRIM22 (tripartite motif containing 22)
- IQGAP1 (IQ motif containing GTPase activating protein 1)
- SVIL (supervillin)
- NOTCH2 (notch receptor 2)
- KDM3A (lysine demethylase 3A)
- RPN1 (ribophorin I)
- GOLM1 (golgi membrane protein 1)
- LRRC49 (leucine rich repeat containing 49)
- FMNL2 (formin like 2)
- DCAF6 (DDB1 and CUL4 associated factor 6)
- SETD5 (SET domain containing 5)
- COL7A1 (collagen type VII alpha 1 chain)
- MPRIP (myosin phosphatase Rho interacting protein)
- PLAT (plasminogen activator, tissue type)
- ZEB2 (zinc finger E-box binding homeobox 2)
- RASA2 (RAS p21 protein activator 2)
- PRPF8 (pre-mRNA processing factor 8)
- MICAL2 (microtubule associated monooxygenase, calponin and LIM domain containing 2)
- STEAP3 (STEAP3 metalloreductase)
- SPTAN1 (spectrin alpha, non-erythrocytic 1)
- BACE2 (beta-secretase 2)
- FRMD5 (FERM domain containing 5)
- AHNAK2 (AHNAK nucleoprotein 2)
- NT5C2 (5'-nucleotidase, cytosolic II)
- L1CAM (L1 cell adhesion molecule)
- GLS2 (glutaminase 2)
- DAB2 (DAB adaptor protein 2)
- ANXA6 (annexin A6)

Decreased expression (100):
- VIM (vimentin)
- HSPA5 (heat shock protein family A (Hsp70) member 5)
- IGFBP3 (insulin like growth factor binding protein 3)
- ADAMTS6 (ADAM metallopeptidase with thrombospondin type 1 motif 6)
- CDH13 (cadherin 13)
- NDRG1 (N-myc downstream regulated 1)
- MAP1B (microtubule associated protein 1B)
- S100A6 (S100 calcium binding protein A6)
- CSTB (cystatin B)
- TMSB10 (thymosin beta 10)
- ABI3BP (ABI family member 3 binding protein)
- POTEF (POTE ankyrin domain family member F)
- KCNQ5 (potassium voltage-gated channel subfamily Q member 5)
- HSP90B1 (heat shock protein 90 beta family member 1)
- FN1 (fibronectin 1)
- TRIO (trio Rho guanine nucleotide exchange factor)
- S100A10 (S100 calcium binding protein A10)
- ABL2 (ABL proto-oncogene 2, non-receptor tyrosine kinase)
- DCLK2 (doublecortin like kinase 2)
- TPM4 (tropomyosin 4)
- DIRAS3 (DIRAS family GTPase 3)
- SLC38A1 (solute carrier family 38 member 1)
- CCND1 (cyclin D1)
- IFIT2 (interferon induced protein with tetratricopeptide repeats 2)
- SLC39A11 (solute carrier family 39 member 11)
- ZFP36L1 (ZFP36 like 1 zinc finger CCCH-type)
- EGFR (epidermal growth factor receptor)
- CANX (calnexin)
- PFN1 (profilin 1)
- IFIT3 (interferon induced protein with tetratricopeptide repeats 3)
- CACNA2D3 (calcium voltage-gated channel auxiliary subunit alpha2delta 3)
- TAGLN2 (transgelin 2)
- SAMD9 (sterile alpha motif domain containing 9)
- PBX3 (PBX homeobox 3)
- LMNA (lamin A/C)
- MEIS2 (Meis homeobox 2)
- SUCNR1 (succinate receptor 1)
- HS3ST3A1 (heparan sulfate-glucosamine 3-sulfotransferase 3A1)
- PKM (pyruvate kinase M1/2)
- ZC3HAV1 (zinc finger CCCH-type containing, antiviral 1)
- PRSS23 (serine protease 23)
- TIMP2 (TIMP metallopeptidase inhibitor 2)
- SPDL1 (spindle apparatus coiled-coil protein 1)
- ZMYND8 (zinc finger MYND-type containing 8)
- PDIA3 (protein disulfide isomerase family A member 3)
- ENO1 (enolase 1)
- SORBS2 (sorbin and SH3 domain containing 2)
- MSI2 (musashi RNA binding protein 2)
- MX2 (MX dynamin like GTPase 2)
- PRKAG2 (protein kinase AMP-activated non-catalytic subunit gamma 2)
- HSP90AA1 (heat shock protein 90 alpha family class A member 1)
- ABCA1 (ATP binding cassette subfamily A member 1)
- RIGI (RNA sensor RIG-I)
- SPARC (secreted protein acidic and cysteine rich)
- TAX1BP1 (Tax1 binding protein 1)
- CDK6 (cyclin dependent kinase 6)
- CUX1 (cut like homeobox 1)
- EFNA5 (ephrin A5)
- LRRFIP1 (LRR binding FLII interacting protein 1)
- IL7R (interleukin 7 receptor)
- SEPTIN7 (septin 7)
- IARS1 (isoleucyl-tRNA synthetase 1)
- RPS6KA2 (ribosomal protein S6 kinase A2)
- FLT1 (fms related receptor tyrosine kinase 1)
- RRBP1 (ribosome binding protein 1)
- FTL (ferritin light chain)
- TPM1 (tropomyosin 1)
- LRRC17 (leucine rich repeat containing 17)
- GBE1 (1,4-alpha-glucan branching enzyme 1)
- S100A11 (S100 calcium binding protein A11)
- PTPN14 (protein tyrosine phosphatase non-receptor type 14)
- COL5A1 (collagen type V alpha 1 chain)
- RPL35A (ribosomal protein L35a)
- ISG15 (ISG15 ubiquitin like modifier)
- RABGEF1 (RAB guanine nucleotide exchange factor 1)
- IFITM3 (interferon induced transmembrane protein 3)
- GADD45A (growth arrest and DNA damage inducible alpha)
- RSAD2 (radical S-adenosyl methionine domain containing 2)
- CDC42EP3 (CDC42 effector protein 3)
- LIMS1 (LIM zinc finger domain containing 1)
- KPNB1 (karyopherin subunit beta 1)
- CENPF (centromere protein F)
- DGKG (diacylglycerol kinase gamma)
- LDHA (lactate dehydrogenase A)
- SEC61G (SEC61 translocon subunit gamma)
- KRT81 (keratin 81)
- ASPH (aspartate beta-hydroxylase)
- GOLGA4 (golgin A4)
- S100A4 (S100 calcium binding protein A4)
- SMC4 (structural maintenance of chromosomes 4)
- NUCKS1 (nuclear casein kinase and cyclin dependent kinase substrate 1)
- MBNL1 (muscleblind like splicing regulator 1)
- ADARB1 (adenosine deaminase RNA specific B1)
- MARCKS (myristoylated alanine rich protein kinase C substrate)
- ASH1L (ASH1 like histone lysine methyltransferase)
- MACF1 (microtubule actin crosslinking factor 1)
- HILPDA (hypoxia inducible lipid droplet associated)
- LOC112694756 (uncharaterized LOC112694756)
- MYL12A (myosin light chain 12A)
- MAPKAP1 (MAPK associated protein 1)
